Organism: Homo sapiens
Source: Harmonizome dataset Tahoe Therapeutics Tahoe 100M Perturbation Atlas
Set type: drug perturbation
Association: gene-drug perturbation associations by differential expression of gene following drug perturbation
Measurement: gene expression by RNA-seq

Increased expression (100):
HDAC9, ZNF292, NPM1, NFAT5, FRYL, EGFR, NCOA2, COL5A2, YAP1, PSPC1, COL11A1, MYO6, MARCHF7, PCBP2, HMGB2, HYCC1, PDS5B, ABL2, PCLO, FOXO1, TNRC6B, ITGAV, HMCN1, ARID1B, ARIH1,
CNOT4, RICTOR, DDAH1, TBC1D12, EIF3E, ERBIN, PSME4, SLC44A5, RAD21, CDC50A, MED13L, LCORL, FRS2, PICALM, HBP1, NAA16, RYBP, ANKIB1, CEP85L, CDH19, G3BP2, FBXO11, PHF3, PTPN2, RASAL2,
GPC6, FAT1, CTNNA1, MMP1, PPM1D, SLC25A33, UBR4, FAM193B, HELZ, SLTM, ZC3HAV1, EPB41L2, RLF, SEC31A, SETD2, GPCPD1, RSBN1L, NUP58, ANKS1A, SEMA3A, DNAJB6, FYN, VPS26A, TOP2B, AZIN1,
KAT6A, U2SURP, RAB30, HBS1L, IFRD1, ARRDC3, ATF7IP, SAFB, NPTN, XRCC5, CARD16, ACBD6, CYRIB, TAS2R14, TMEM39A, RBM33, ARL5B, TRIM33, TGFB2, SEMA3C, NFIB, OXR1, RALGAPA2, UBR5, VPS13B

Decreased expression (100):
- VIM (vimentin)
- PTMA (prothymosin alpha)
- TMSB10 (thymosin beta 10)
- RPS16 (ribosomal protein S16)
- RPL35A (ribosomal protein L35a)
- RPS8 (ribosomal protein S8)
- MDK (midkine)
- RPS6 (ribosomal protein S6)
- CTNNA2 (catenin alpha 2)
- TPT1 (tumor protein, translationally-controlled 1)
- HSP90B1 (heat shock protein 90 beta family member 1)
- HSPA5 (heat shock protein family A (Hsp70) member 5)
- GAPDH (glyceraldehyde-3-phosphate dehydrogenase)
- COL1A2 (collagen type I alpha 2 chain)
- RPL11 (ribosomal protein L11)
- RPLP1 (ribosomal protein lateral stalk subunit P1)
- GNAS (GNAS complex locus)
- CADM2 (cell adhesion molecule 2)
- ERBB4 (erb-b2 receptor tyrosine kinase 4)
- CDH10 (cadherin 10)
- PLPP1 (phospholipid phosphatase 1)
- RPS12 (ribosomal protein S12)
- GALNTL6 (polypeptide N-acetylgalactosaminyltransferase like 6)
- RPL12 (ribosomal protein L12)
- RPL37A (ribosomal protein L37a)
- RPS19 (ribosomal protein S19)
- WSB1 (WD repeat and SOCS box containing 1)
- S100A10 (S100 calcium binding protein A10)
- HCN1 (hyperpolarization activated cyclic nucleotide gated potassium channel 1)
- RPL23 (ribosomal protein L23)
- RPL19 (ribosomal protein L19)
- CNRIP1 (cannabinoid receptor interacting protein 1)
- GPC3 (glypican 3)
- PGK1 (phosphoglycerate kinase 1)
- CDH6 (cadherin 6)
- EIF1 (eukaryotic translation initiation factor 1)
- CTNNA3 (catenin alpha 3)
- RPS25 (ribosomal protein S25)
- NUCKS1 (nuclear casein kinase and cyclin dependent kinase substrate 1)
- BMPR2 (bone morphogenetic protein receptor type 2)
- P4HA1 (prolyl 4-hydroxylase subunit alpha 1)
- B2M (beta-2-microglobulin)
- RPL37 (ribosomal protein L37)
- AKAP9 (A-kinase anchoring protein 9)
- RPL31 (ribosomal protein L31)
- ACTG1 (actin gamma 1)
- RPS27A (ribosomal protein S27a)
- PEG10 (paternally expressed 10)
- MEIS2 (Meis homeobox 2)
- RPL26 (ribosomal protein L26)
- MARCKS (myristoylated alanine rich protein kinase C substrate)
- HSP90AA1 (heat shock protein 90 alpha family class A member 1)
- ATP5F1B (ATP synthase F1 subunit beta)
- MAP4 (microtubule associated protein 4)
- RPLP2 (ribosomal protein lateral stalk subunit P2)
- RPS24 (ribosomal protein S24)
- FTL (ferritin light chain)
- HSPB1 (heat shock protein family B (small) member 1)
- GSE1 (Gse1 coiled-coil protein)
- HSPD1 (heat shock protein family D (Hsp60) member 1)
- RPL34 (ribosomal protein L34)
- PARD3B (par-3 family cell polarity regulator beta)
- IMMP2L (inner mitochondrial membrane peptidase subunit 2)
- PSMA7 (proteasome 20S subunit alpha 7)
- ENO1 (enolase 1)
- RPS13 (ribosomal protein S13)
- RPL7A (ribosomal protein L7a)
- PBX3 (PBX homeobox 3)
- LRRC4C (leucine rich repeat containing 4C)
- SIPA1L3 (signal induced proliferation associated 1 like 3)
- SERF2 (small EDRK-rich factor 2)
- PHIP (PHIP subunit of CUL4-Ring ligase complex)
- SLC38A1 (solute carrier family 38 member 1)
- PFN1 (profilin 1)
- YWHAB (tyrosine 3-monooxygenase/tryptophan 5-monooxygenase activation protein beta)
- ISG15 (ISG15 ubiquitin like modifier)
- RPS29 (ribosomal protein S29)
- NRG1 (neuregulin 1)
- RPS21 (ribosomal protein S21)
- PDIA3 (protein disulfide isomerase family A member 3)
- RPS10 (ribosomal protein S10)
- RPL9 (ribosomal protein L9)
- MYL12B (myosin light chain 12B)
- RPL36A (ribosomal protein L36a)
- NEBL (nebulette)
- RACK1 (receptor for activated C kinase 1)
- CAVIN1 (caveolae associated protein 1)
- NPAS3 (neuronal PAS domain protein 3)
- RBM39 (RNA binding motif protein 39)
- SLC5A3 (solute carrier family 5 member 3)
- GNPDA1 (glucosamine-6-phosphate deaminase 1)
- TBCA (tubulin folding cofactor A)
- NACA (nascent polypeptide associated complex subunit alpha)
- RPS23 (ribosomal protein S23)
- ARHGAP15 (Rho GTPase activating protein 15)
- RAB6A (RAB6A, member RAS oncogene family)
- FBXO17 (F-box protein 17)
- SRRM2 (serine/arginine repetitive matrix 2)
- PKM (pyruvate kinase M1/2)
- ZBTB20 (zinc finger and BTB domain containing 20)

Set: ULK-101_NCI-H661
ULK-101 perturbation in NCI-H661 cell line (Tahoe Therapeutics)
